Organism: Rattus norvegicus
Source: Enrichr library TG GATES 2020
Set type: genes differentially expressed in rat or human cells and tissues after a compound
Resource: https://toxico.nibiohn.go.jp/english/

Genes (300):
Fbxo33, Cd53, Flot1, Gprc5c, Tent5a, Fcgr1a, Myo1b, Foxo1, Fer1l5, Fzr1, Palmd, Hck, Cd38, Fads1, Eif4ebp3, Sardh, Ppif, Rtn4rl2, Lrat, Sqstm1, Tsku, Atad3a, Ifnar2, Tax1bp3, Ndufaf4,
Pals2, Asl, Sc5d, Lix1l, Lss, Rnf8, Prim1, Prkcb, Ier3, Flad1, Cryl1, RT1-Da, Eif4e3, Abhd13, Zeb2, Cyp26b1, Arhgap26, Got1, Them4, Emc9, Coro1a, Dcn, Brd10, Gpt, Pno1,
Eri2, RT1-Ba, Gls2, Gls, S100a6, Nnmt, Rufy1, Fam117b, Hacl1, Kif21a, Bmf, Atrn, Dhrs3, Rnf141, Sash3, Mgat4b, Slc6a9, Lgals2, Cotl1, Acad10, Tgm2, Tst, Mpzl2, Gpat4, Tmem86a, Upp1,
Hspb1, Ca8, Nt5e, Cirbp, Slc13a3, Slc25a24, Pilra, Pold3, Cyp2j10, Tcea3, Pla2g4a, Gclm, Fxyd6, Timp3, Myo7b, Coq8a, Lpar6, Klf6, LOC102551991, Irf1, Chn2, Cav2, BCL2A1A, Scly, Ly86,
Gpt2, Chchd7, C13h1orf53, Pptc7, Prodh1, Carhsp1, Lcp1, Rps6ka3, Wsb1, Adgrf5, Gbp2, Snx11, Cxcl12, Smagp, Net1, Extl1, Msn, Bhlhe40, Rhof, Hnrnpm, Lgals1, Timm8a1, TCPM1, Fam167b, Gnmt,
Nudt4, S100a11, Ccnd2, Dlgap1, Ube2g2, Rasgrp2, Cyp51, Polg2, Fcgr3a, Cdk14, Heca, Slc17a3, Dock10, Cmpk2, Gnai2, Rb1, Orai1, Irf6, Prkar2a, Pfkfb1, Akr7a3, Abhd15, Zkscan1, Yeats4, Hsd17b6,
Por, Nrg4, Cybb, Cd83, Slc41a3, Slc25a23, Mdh1, Cnn3, Tap1, Tyrobp, Serpina7, Klf12, Ssbp3, Anxa3, Gas6, Pxylp1, Prf1, Tmem140, Plpbp, Fmo3, Serpinb9, Tsc22d4, Il1r1, IRGM1, Lgalsl,
Bbox1, Ppcs, Efna5, Sephs2, Rbp1, Nip7, Zfp612, Cd47, Alas1, Clec4a1, Ppfibp2, Ccnd1, Cd93, Cyp1a2, Ppp1r3b, Ass1, LOC100911030, Dapk2, Cxcl10, C5h1orf210, Icam2, Mtmr7, Zfp655, Aco2, Ptgs1,
St3gal1, RGD1559600, Alad, Bdh1, Ptprf, Ptpdc1, Aspg, Ltbp1, Gadd45a, Slc3a1, Lgals3bp, Zfpm1, Nolc1, Lancl1, Bpnt1, Tlr4, Igtp, RT1-CE1, Rell1, Pik3c2g, Mcm4, Cd74, Mlxipl, Slc25a15, Timm17a,
Slc16a10, Axl, Mcm6, Gatm, Plekhb1, Xcl1, Wasl, Retreg1, Gucy1b2, Tnfaip8l1, Abhd5, Khdrbs3, Ccl6, Aldh1a1, Plau, Bckdhb, Abca8, Fnip2, Gas2, Tsr1, Cyp3a9, Gzma, Drgx, Zfp367, Pabpc1l2a,
Eif2b3, Pla2g12a, Actn1, Rac2, Atp1b1, Srxn1, Nr0b2, Arhgap42, RT1-Db1, Cyp1a1, Faxdc2, Cdc37l1, Nans, Serpinh1, Slc15a3, Rrp12, Chlsn, Mrpl47, Cxcl9, Akr1b1, Shld2, Ctps1, Atl2, Slc8a1, Adh4,
Ctr9, Ap3s1, TRIM30E-PS1, Prdm10, Coq10b, Pdlim1, Sh3bgrl3, G0s2, Etfrf1, Pard3, Itpr1, Mx1, Fgr, Tfrc, Edem1, Shank2, Znrf2, Lum, Sh3gl3, Krt19, Gngt2, Bdh2, Mdfic, Sds

Gene set: 9hr bucetin
